# AC-00-BR21_10uM

Organism: Homo sapiens
Source: Harmonizome dataset NIBR DRUG-seq U2OS MoA Box Gene Expression Profiles
Set type: drug perturbation
Association: gene-drug perturbation associations by differential expression of gene following drug perturbation
Measurement: gene expression by RNA-seq

Dose=10uM (Novartis)

Increased expression (50):
C19orf33 RPL28 FAU RPL13A NDUFB7 RPL35 ROMO1 RPS15 TMSB10 RPL36 RPS5 MZT2B KRT17 RPLP2 RPL18A RPL37A COX5B LGALS1 UPP1 NDUFA11 ELOB BLVRB PHPT1 FIS1 MRPL13
TSTD1 HSPB1 UBA52 RPS9 RPS3 S100A9 RPS18 SH3D19 RPS27 RPLP1 KRT18 CRYAB ZNHIT1 MYL6 RPL18 SSR4 COMMD4 SCAND1 UQCR10 ALKBH7 RPL15 C12orf57 PSMB6 ZNRD2 TBCB

Decreased expression (8):
- DENND5B (DENN domain containing 5B)
- USP1 (ubiquitin specific peptidase 1)
- EWSR1 (EWS RNA binding protein 1)
- TEX2 (testis expressed 2)
- C8orf88 (chromosome 8 open reading frame 88)
- MCUB (mitochondrial calcium uniporter dominant negative subunit beta)
- TNIK (TRAF2 and NCK interacting kinase)
- NEMP2 (nuclear envelope integral membrane protein 2)
